# LY-2606368

Organism: Homo sapiens
Source: Enrichr library LINCS L1000 Chem Pert Consensus Sigs
Set type: genes differentially expressed after treatment with a drug or compound
Resource: https://maayanlab.cloud/sigcom-lincs/#/Download

Up-regulated or higher (233):
HJURP, TMEM176A, TOB1, CXCL8, CDKN1A, STC2, RHOB, PSAT1, BCHE, CPA3, CENPE, RIT1, KRT23, ZMAT3, CXCL3, STK26, ISG20, SLC3A2, BCL3, SCGB1D2, TOP2A, RGS2, RNF19B, EIF2S3, TMSB15A,
IP6K2, EGR2, KRCC1, DLGAP5, GTSE1, INTS6, LIF, UBE2S, PMAIP1, CLIC4, EIF4G1, SPAG5, ANXA9, KRT10, CLK4, SNAPC1, DDIT4, ARHGEF2, CSTA, KIF14, RORA, TLR2, CXCL2, TPBG, GOT1,
KCNJ15, TRPS1, TPSB2, CCNL1, HBEGF, DDB2, ROBO1, PPP1R15A, TNFRSF10B, GCH1, SERPINB2, G0S2, CXCL5, TPX2, CPE, TJP2, SMOX, SCGB2A1, LMO3, BASP1, TSC22D3, TPSAB1, RGS16, HMMR, SMC4,
PCDH9, BTG1, ANXA3, CHI3L1, LAMA3, BRD8, UBE2C, TESC, BIRC2, EIF4EBP1, ID3, APOD, MTHFD2, ALDH2, S100A8, DLX2, KIF20A, NR4A1, CENPF, PELI1, NDC80, PLEKHB1, S100A2, ICAM1, SLC2A6,
ZC3H12A, RRAS, CA2, R3HDM4, APOLD1, JUNB, BIRC3, PTTG1, GEM, PHGDH, SIRT1, CEBPG, TIMP1, GMPR2, ZFP36, SAT1, TNFAIP3, NFKB1, ASS1, KMO, PTP4A1, CD70, KPNA2, IER5, TUFT1,
TFPI2, GSTM3, PHLDA1, AURKB, NXF1, RXYLT1, IER2, CIRBP, EIF5, PER1, BIRC5, IER3, AKIRIN1, MCCC1, CTH, NDUFS7, PRSS21, KRT5, CDKN3, PCK2, INHBA, CYP27B1, ELN, SERPINA1, NFKBIA,
CCL20, TIGAR, IGFBP2, TNFRSF12A, YKT6, ID1, ING3, SLC39A6, GADD45B, RGCC, KRT14, SLC31A2, XBP1, KLK11, ATF3, CXCL12, ID2, NAT1, CSNK2A2, AZGP1, SGK1, IKBKE, NFIL3, TMEM176B, FOSB,
ASPM, FOS, FDXR, PAN2, KRT17, ILK, CDKN1B, KLF10, DYRK3, CEBPB, CEP55, AURKA, TUBB2A, IFRD1, NUSAP1, CCN1, NINJ1, PSRC1, ATF4, CHRDL1, CDKN2C, NEK2, ATG101, AREG, EIF1,
CHAC1, HES1, TIPARP, RSRC2, SCGB2A2, CXCL1, BRD2, NKX3-1, SHMT2, DDIT3, RSRP1, EGR1, RELB, HMG20B, BTG2, TROAP, NPTX2, VTCN1, MMP9, MCL1, CYP1A1, LGR5, EGR3, UBA1, ARG2,
RPS27L, TNFAIP6, PLK1, TRIB3, LAMP3, ASNS, SLC7A11, RBKS

Down-regulated or lower (247):
ACACA, AHNAK, AK4, AKR1B10, AKR1C1, AKR1C2, AKR1C3, ALDH1A2, AMDHD2, ANO10, ANP32A, ANXA11, ATP2C1, ATP9A, B4GALT5, B4GAT1, BDH1, BID, BMPR1A, BNIP3, BTN3A1, BTN3A2, BTN3A3, CAV2, CCDC47,
CCND1, CDC25A, CDCP1, CEACAM1, CHEK2, CHST1, CHST12, CLDN8, CLEC2B, COL18A1, CPOX, CRYZ, CSTB, CTBP1, CYP51A1, DAG1, DCK, DCTPP1, DEAF1, DENND4C, DHCR24, DHRS3, DKK3, DPYSL2, DTL,
ELOVL6, ENO2, EPCAM, EPHB4, EPS15, ERO1A, FADS1, FADS2, FAM114A1, FAM3C, FAR2, FCGBP, FKBP1A, FUT8, FZD7, GABRE, GALNT1, GALNT12, GINS1, GINS2, GNAL, GNG12, GNPTAB, GOLM1, GPD1L,
GPRC5B, GSTO1, GULP1, HACD3, HEPH, HEXB, HILPDA, HK1, HLA-DPA1, HLA-DQA1, HMGA1, HMGA2, HMGCR, HMGCS1, HNRNPA3, HSPA1A, HSPB1, HSPD1, HSPE1, HSPH1, IFI16, IFITM1, IFITM2, IGF2BP3, INSIG1,
IQGAP2, IQSEC1, ITPR3, JADE2, KANK2, KCTD12, KDM5D, LAMA4, LAPTM4B, LBH, LEF1, LIPA, LMO2, LPCAT1, LPCAT4, LPIN1, LSS, LXN, LY6E, MAP3K5, MAVS, MBNL1, MBNL2, MCM2, MCM3,
MCM4, MCM6, MDK, MDN1, MELK, MET, MGA, MGAT4B, MGST2, MGST3, MLEC, MLPH, MLXIP, MMP11, MPZL1, MSH2, MSMO1, MTAP, MTHFD1, MUC16, MUC4, MXRA7, MYC, MYO10, NARF,
NCOA2, NME4, NMI, NRCAM, NT5DC2, NTRK2, NUP43, OPHN1, P4HA1, P4HA2, PAFAH1B1, PAICS, PARP4, PCNA, PDGFD, PDIA3, PDIA6, PDP1, PDS5A, PGAM1, PIK3CB, PIK3R4, PIP4K2A, PLAT, PLBD1,
PODXL, PRSS23, PSCA, PTDSS1, PUDP, PUM2, PUS7, QPRT, RAB15, RAB40B, RALGDS, RARRES1, RBPJ, REEP5, RPA3, RPS4Y1, RREB1, RRP1B, SCD, SDC1, SECTM1, SEMA6A, SERINC5, SHLD2, SKP2,
SLC11A2, SLC12A8, SLC19A1, SLC1A1, SLC25A13, SLC29A1, SLC3A1, SLC46A3, SMAGP, SMARCC1, SPARC, SPINK1, SPR, SRC, ST6GAL1, ST7, STC1, STX3, TATDN2, TFAP2C, THEM6, TKT, TLE1, TM4SF1, TMC5,
TMEM109, TMEM14A, TMEM97, TMPRSS4, TOP2B, TRAK2, TRAM2, TRIB2, TSEN2, TSKU, TTC9, UBL4A, UGT2B15, UGT2B17, UGT2B4, UNG, VGLL4, VPS28, VSIG10, WFDC2, WWTR1, XK
